Set: CPC016 NPC 24H-isotretinoin-10.0
Species: Homo sapiens
Database: Enrichr library LINCS L1000 Chem Pert
Set type: genes differentially expressed after treatment with a drug or compound
Resource: https://clue.io/

Up-regulated or higher (39):
AICDA, APOOL, MSH6, STK10, GAR1, CCN2, ADAMTS7, STIMATE, NKAPD1, ATP2B3, ZNF862, ARHGAP25, ADSL, DRD1, CEBPD, HMBS, NRIP1, CLCN7, KAZALD1, CSPG4, APOE, DLEC1, ITGB5, DDX17, NOLC1,
IQGAP1, GPD2, BHLHE40, ACAA2, ATXN2L, BLOC1S1, HESX1, TRIM2, FMO2, ABR, BNIP3L, TJP1, CASP6, ACOX1

Down-regulated or lower (23):
ADCY1 ATP5MG BAZ2A BLCAP CD86 CD8A CLCNKB CUL9 DEFB1 FAM120A GPRASP3 GRM5 HSPA13 KPNA6 KPNB1 LOXL3 NRG1 PPP1R13B REEP4 SOX11 TGFB1 VPS26C ZNF365
